ZNF761
Homo sapiens, CM4AI KOLF21J CRISPRi Gene Perturbation Atlas, Harmonizome

Up-regulated genes (243):
NEB, STPG3, MYH15, SINHCAF, IMPG1, RFPL2, DUSP15, BTNL9, ADRA2A, ARL15, TNFSF10, OTP, FAM237A, GRP, IL9R, BDKRB1, GZMM, AHCYL1, CCL25, PHOX2A, ACOD1, TREH, IAPP, CCR6, CES4A,
PRSS22, CACNA2D1, HTR1E, FLOT2, NCF1, PSORS1C1, C3orf22, RPEL1, TMCO2, SHKBP1, TAL2, HRH4, WNT8B, IL17REL, HES4, RORC, FABP9, CD274, CCIN, ARR3, ADRA1B, ERICH4, CEP170B, SLC4A9, SIX6,
BMP3, C10orf90, DDR2, IL33, CLEC4C, ADCK1, IL23R, PROZ, AWAT2, SSTR1, BAHCC1, WDR74, F9, SMIM43, ZIC4, MUC22, BPGM, LOX, STON2, TMEM156, TSGA10, SPDYE11, CLNK, CATSPERQ, ST18,
FCER1G, ORMDL2, RNF227, NPFF, TBC1D3, SLC5A8, TEX38, GCSAM, FKBP4, SPINK6, FOXP3, MT3, KLK14, LMNTD2, HTR3B, LIF, SPATA9, STARD9, SLITRK1, ITPKA, TMEM255B, APBB1IP, CIMAP2, ST6GAL1, MYO16,
FAM111B, KCNA5, PAGE4, PCDHAC2, PPP1R14C, CFAP99, PITX3, IGFBP7, ARGFX, TRIP4, SERINC3, GNG7, CALHM5, XPNPEP2, SSTR5, CLDN22, EIF3L, TMEM79, THOP1, H2BC8, NCF4, ITPRIPL2, GLRA3, PLA2G2A, PIWIL3,
CA1, TRPM8, GOLGA8T, PEAK3, OCSTAMP, TMEM65, NPIPB9, ITIH6, EVI2A, KIF12, TTLL8, LHCGR, LSAMP, CXCL14, IDI1, LOC107986837, FAM110D, SPEF1, KIFC1, ADIRF, TSPAN1, PRR4, PIDD1, PIK3R4, SRPK3,
RASL10A, PDK4, CLEC2A, GPR62, COXFA4L2, MRPS15, PCDHGB2, GNRH2, GFAP, USP10, ARHGAP28, MAEL, B3GNT7, PLIN4, PCDHA1, KLRC3, DNAJC24, CCNA1, CSNK2A3, EGR2, HAS1, TRIM55, GOLGA8O, NUPR1, INA,
KRT14, BTBD16, USH1G, PRR18, NPAP1, ACCSL, ANKRD20A1, P2RX7, PSMA7, SP6, SHC4, CLEC3B, PLPPR3, ERMN, CNR2, TYRP1, ZNF560, TMPRSS11F, PGR, DOK2, PCDHA10, ASB4, OR14A2, SPINT3, SIRT4,
SYCP2, TMC2, CYSRT1, INPP4A, HMGB4, RPGRIP1, TRADD, CD1D, DOK7, HGD, H4C12, ZMYND12, F7, SYT15, SIM1, MS4A6E, AGR3, MAMDC4, ZNF593, LOC124906010, GPR87, NCEH1, ADAM29, EFCC1, CNDP1,
NAA11, CD3E, SV2B, SLCO2B1, BCO1, SERTAD4, S100A7, AWAT1, PRSS55, FPR2, EPHB3, NAP1L5, CIMIP7, ZFPM1, RIIAD1, CIMAP1B, UCN, PCDH12
